Organism: Homo sapiens
Source: Harmonizome dataset LINCS L1000 CMAP Signatures of Differentially Expressed Genes for Small Molecules
Set type: small molecule perturbation
Association: gene-small molecule associations by differential expression of gene following small molecule perturbation
Measurement: gene expression by L1000 assay

Increased expression (86):
- 1060P11.3
- ABCA1 (ATP binding cassette subfamily A member 1)
- ABHD4 (abhydrolase domain containing 4, N-acyl phospholipase B)
- ABLIM1 (actin binding LIM protein 1)
- ACKR3 (atypical chemokine receptor 3)
- ACTA1 (actin alpha 1, skeletal muscle)
- ADA (adenosine deaminase)
- ATP1A2 (ATPase Na+/K+ transporting subunit alpha 2)
- ATP1B1 (ATPase Na+/K+ transporting subunit beta 1)
- BLCAP (BLCAP apoptosis inducing factor)
- C1R (complement C1r)
- C1S (complement C1s)
- CD59 (CD59 molecule (CD59 blood group))
- CDKN1C (cyclin dependent kinase inhibitor 1C)
- CELF2 (CUGBP Elav-like family member 2)
- CFD (complement factor D)
- COL14A1 (collagen type XIV alpha 1 chain)
- CRIP1 (cysteine rich protein 1)
- CRYAB (crystallin alpha B)
- CXCL14 (C-X-C motif chemokine ligand 14)
- DCN (decorin)
- DNAJB2 (DnaJ heat shock protein family (Hsp40) member B2)
- DPT (dermatopontin)
- ELN (elastin)
- FABP5 (fatty acid binding protein 5)
- FAM107A (family with sequence similarity 107 member A)
- FBLN1 (fibulin 1)
- FGFR3 (fibroblast growth factor receptor 3)
- GADD45B (growth arrest and DNA damage inducible beta)
- GAS1 (growth arrest specific 1)
- GATM (glycine amidinotransferase)
- GOLGA8A (golgin A8 family member A)
- GPM6B (glycoprotein M6B)
- HBB (hemoglobin subunit beta)
- HEY1 (hes related family bHLH transcription factor with YRPW motif 1)
- HMOX1 (heme oxygenase 1)
- HSPB8 (heat shock protein family B (small) member 8)
- HTRA1 (HtrA serine peptidase 1)
- IFIT1 (interferon induced protein with tetratricopeptide repeats 1)
- IL1RN (interleukin 1 receptor antagonist)
- IMPA2 (inositol monophosphatase 2)
- KLF9 (KLF transcription factor 9)
- KLHL41 (kelch like family member 41)
- LIMCH1 (LIM and calponin homology domains 1)
- MAPT (microtubule associated protein tau)
- MATN2 (matrilin 2)
- MFAP4 (microfibril associated protein 4)
- MN1 (MN1 proto-oncogene, transcriptional regulator)
- MXRA5 (matrix remodeling associated 5)
- MYBPC1 (myosin binding protein C1)
- NDRG1 (N-myc downstream regulated 1)
- NDRG2 (NDRG family member 2)
- NEBL (nebulette)
- NFIL3 (nuclear factor, interleukin 3 regulated)
- NUPR1 (nuclear protein 1, transcriptional regulator)
- PDE4DIP (phosphodiesterase 4D interacting protein)
- PDGFA (platelet derived growth factor subunit A)
- PFKFB3 (6-phosphofructo-2-kinase/fructose-2,6-biphosphatase 3)
- PHYH (phytanoyl-CoA 2-hydroxylase)
- PTGDS (prostaglandin D2 synthase)
- RARRES2 (retinoic acid receptor responder 2)
- RRAGC (Ras related GTP binding C)
- RRAGD (Ras related GTP binding D)
- RYR1 (ryanodine receptor 1)
- S100A2 (S100 calcium binding protein A2)
- SELENOP (selenoprotein P)
- SEMA5A (semaphorin 5A)
- SERPINF1 (serpin family F member 1)
- SERPING1 (serpin family G member 1)
- SH3BGR (SH3 domain binding glutamate rich protein)
- SLC25A4 (solute carrier family 25 member 4)
- SLN (sarcolipin)
- SOX4 (SRY-box transcription factor 4)
- SPINK1 (serine peptidase inhibitor Kazal type 1)
- SSBP2 (single stranded DNA binding protein 2)
- TACSTD2 (tumor associated calcium signal transducer 2)
- TES (testin LIM domain protein)
- TLE1 (TLE family member 1, transcriptional corepressor)
- TMEM176A (transmembrane protein 176A)
- TNNC1 (troponin C1, slow skeletal and cardiac type)
- TNS3 (tensin 3)
- TPD52L1 (TPD52 like 1)
- TSPAN8 (tetraspanin 8)
- XPNPEP1 (X-prolyl aminopeptidase 1)
- ZCCHC24 (zinc finger CCHC-type containing 24)
- ZNF106 (zinc finger protein 106)

Decreased expression (83):
BEX1 CAPG CASP10 CAV2 CCL5 CCND1 CCR2 CD200 CDH2 CEACAM1 CEMIP CHI3L1 CHST15 CITED2 CKAP4 COG7 COTL1 CYBB DESI2 DKK1 DUSP4 DUSP6 EIF5A ELANE ENC1
EPN2 EREG FCGR2B FJX1 FOSL1 FSCN1 FXYD5 GIMAP4 GLRX H2BC8 HERPUD1 HMGA2 HPCAL1 IGFBP2 IGHM IGKV1-5 IGKV4-1 IGLV3-19 KLF2 LDLR LPAR6 MAP2K3 MICAL2 MMP1 MMP9
MS4A3 NETO2 NRP1 NT5E OLFM4 PHLDA1 PHLDA2 PLAT PRTN3 PTPRN2 RAPGEF5 RGS4 RRM2 RTN1 S100P SEZ6L2 SH2B3 SLC16A3 SLC27A3 SMURF2 SNAP25 SPRY4 SQLE SQOR SRGN
STC1 TFPI2 TGFA TGFB1 TGFBR2 THBS1 TRIB2 VEGFC

Gene list: BRD-K49865102_S1036_SKB_24.0_h_10.0_um
